# GSE62843,GSE64370 0 V 3 FURAN MOUSE

Organism: Mus musculus
Source: Enrichr library RummaGEO DrugPerturbations 2025
Set type: genes differentially expressed after treatment with a drug or compound
Resource: https://rummageo.com/

Up-regulated or higher (1678):
Fndc3b, Pithd1, Desi2, Skil, Rps25, Suox, Psmg1, Elp3, Immt, Fars2, Grpel1, Ndufa9, Rpl31, Ap1b1, Abhd5, Tmem170b, Ctsz, Thoc1, Cd302, Polr1c, Parl, Cox7a2l, Rwdd2b, Creb3, Utp6,
Dera, Rpl22, Rida, Trappc11, Pdcd10, Rmdn3, Ramac, Selenos, Fah, Bccip, Slc39a7, Psma4, Rpl13, Iscu, Bola3, Ndufa3, Lect2, Hsd11b1, Fis1, Cand1, P4hb, Rpf1, Msh6, Spred1, Net1,
Surf6, Rfc1, C1d, Mak16, Kptn, Phb2, Bcl10, Nsa2, Cct6a, Psmd12, Tmem183a, Pqbp1, Las1l, Mex3c, Mtx1, Anxa5, Itfg1, Pafah1b2, Copb1, Acmsd, Psmd14, Mob1a, Cutc, Etnk1, Wdr3,
Timm17a, Mdm2, Zmpste24, Chchd1, Aga, Fahd1, Dstn, Cops9, Dcaf12, Samm50, Septin7, Sacm1l, Ube2n, Zw10, Casp3, Parp9, Nipsnap1, Rpl21, Entr1, Dhrs1, Iars2, Pole4, Arl6ip4, Tmem176b, Sae1,
Ipo5, Tmem9b, Ctnnb1, Sdhd, Hook1, Psmc4, Clptm1l, Mars1, Pdhx, Ndufaf1, Ubfd1, Pgm1, Rab10, Erbin, Ext1, Brix1, Snx2, Jtb, Mrpl36, Cndp2, Ctcf, Dnttip2, Micu2, Rnf114, Dhx15,
Cct2, Serpinc1, Cfdp1, Bap1, Lsg1, Sf3a3, Rpl15, Htatip2, Hspa8, Plpp2, Psmd5, Ctsl, Sco1, Prdx5, Ndufb3, Tuft1, Mat1a, G3bp1, Ap2m1, Eif4b, Srp9, Pak1ip1, Zdhhc13, Ube2m, Serinc3,
Ndufa5, Rps17, Ywhah, Psmd10, Map2k4, Pccb, Prmt5, Map3k20, Rae1, Lsm7, Pter, Ap1g1, Rps11, Txnrd1, Nr2f6, Osbpl8, Cpsf2, Adss2, Slc30a5, Prdx3, Lysmd1, Rnft1, Rps23, Mpdu1, Pnp,
Tm4sf4, Coxfa4, Exosc9, Rpl23a, Mtarc2, Acat1, Pcyox1, Rac1, Tmem147, Hsd17b12, Sod1, Ndufv3, Abi1, Pmpca, Chmp4b, Wdr43, Tmed9, Pfdn5, Capns1, Ftsj3, Cdkn1a, Kat5, Trim23, Psmb3, Mmgt1,
Ubqln1, Urb2, Nptn, Ddx1, Rps3a1, Igf2r, Dync1li1, Erlin2, Golt1b, Txn1, Ube2j1, Etf1, Crnkl1, G3bp2, Txndc17, Lipc, Dctn2, Dynll1, Ssrp1, Gpx4, Gpbp1, Cyc1, Mphosph10, Rpl7l1, Itih3,
Ttc36, Pop5, Ldhal6b, H2az1, Nabp2, Tbcb, Ubxn8, Surf4, Mospd1, Thoc5, Cox5a, Mark3, Tpi1, Rpl14, Snupn, Cdkn2c, Tm7sf3, Tiprl, Tmed7, Snrpb, Prpf31, Gbe1, Abracl, Psmd4, Pcnp,
Sumf1, Cops4, F9, Chp1, Lipt1, Clu, Tuba1b, Eif5, Vps41, Vcp, Sephs1, Snx9, Rnh1, Arap2, Aldoa, B2m, Nqo2, Arpc3, Sec24d, Itgb1bp1, Rbm7, Rrp9, Trappc13, Yipf5, Pex5l,
Aldh7a1, Atp5me, Prpf40a, Mrap, Cnn3, Kif5b, Colec11, Eif2s2, Mtfr1l, Usp38, Xpo5, Timm8b, Actb, Sar1a, Tars1, Gtf2b, Aff4, Sumo2, Ncbp1, Enpep, Ptma, Rtcb, Abcg2, Topors, Pah,
Rpl7a, Taf13, Oxnad1, Lancl1, Ykt6, Chmp6, Psmd1, Rab2a, Lrrc41, Arpc2, Ipo8, Mgat1, Man1b1, Fem1b, Tdo2, Adam17, Tgfbr1, Hpx, Bzw1, Rpl4, Pa2g4, Nsfl1c, Ptp4a2, Rnase4, Selenof,
Gtf2h1, Ptpn4, Gjb1, Exosc2, Phtf2, Dnajc5, Snrpe, Vma22, Phf5a, Pknox1, Sem1, Tceal9, Sarnp, Slc39a6, Phax, Hnrnpab, Ambp, Nol11, Tmem33, Ncaph2, Abcf2, Drg2, Gsto1, Tmbim4, Aifm1,
Sgpl1, Prkca, Acadvl, Idh3g, Uba6, Tcaim, Ndufb10, Tvp23b, Cfl1, Amz2, Ostn, Gpld1, Fam162a, Cln5, Stoml2, Bysl, Tmf1, Mlxipl, Idnk, Hspe1, Slirp, Chmp3, Tcf20, Copb2, Actr10,
Tars2, Fam3c, Tmem135, Ppp1ca, Hs2st1, Cul5, Fzd7, Npm1, Mgst1, Metap2, Tm9sf2, Sdcbp, Ndufb2, Nucleolin, Ssr2, Itih4, Top2b, Idh1, fh, Uba1, Psmd6, Rpl7, Elp5, Stt3a, Grwd1,
Vps36, Apcs, Btaf1, Ttc1, Nrbp1, Srek1ip1, Pten, Sfxn1, Snd1, Kpna1, Abhd3, Kpna4, Atp5f1c, Efr3a, Eif3g, Ttc27, Fgg, Ube3c, Mcl1, Uqcrfs1, Hsd17b2, Wdr35, Aldh2, Laptm4a, Pdcd6,
Mpc1, Naca, Ncoa4, Ranbp1, Alb, Rpl37a, Tmco1, Emc4, Coasy, Cct8, Ahctf1, Ak3, Ndufaf2, Avpi1, Cox7a2, Cdk7, Pla1a, Dnaja2, Hgd, Nckap1, Oaz1, Psmc6, Rps27a, Mtrex, Bpnt2,
Lamtor5, Tbrg1, Poldip2, Tstd1, Rtraf, Uqcrb, Cct3, Ndufa1, Snu13, Farsb, Man1a2, Rps14, Rtca, Mien1, Gtf3c6, Pepd, Crkl, Chtop, Otud7b, Gart, Cdc5l, F11r, Pgrmc1, Bmpr1a, Ergic2,
Tma7, Psmb5, Orc4, Rpn2, Arhgap5, Arhgap12, Prelid3b, Trappc3, Kdm1b, Abcf1, Tgfbrap1, Kdelr2, Faf2, Ufm1, Tnfrsf11b, Ttpa, Dmap1, Ost4, Dnajc8, Os9, Rnf181, Ssb, Ebag9, Smpdl3a, Vps35,
Dctn5, Ndufb4, Oxr1, Cox6b1, Stip1, Tspan4, Hnrnpk, Sumo1, Hsp90ab1, P3h1, Sri, Uroc1, Wdr70, Cd2bp2, Mrpl18, Dnaja1, Tubb2a, Lysmd2, Dync1i2, Mrto4, Zmynd11, Pfdn6, Tm2d3, Copz1, Mrps14,
Hmgb1, Pnpt1, Tut1, Thap12, Slc27a5, Hmgcl, Kmo, Scfd1, Btbd1, Fam32a, Ndufs1, Hsbp1, Eef1b2, Phb1, Psmc1, WASHC2C, Psmg2, Tatdn2, Wdr1, Abcb7, Dek, Ttc4, Necap1, Ang, Pros1,
C8g, Gak, Fbxo4, Ftsj1, Eif4g1, Slc6a13, Nudt2, Ggct, Cisd3, Nfs1, Fbxo38, Evi5, Kyat3, Atp5pb, Gdap2, Sdha, Arhgap18, Sec16b, Rasa1, Wipi2, Cript, Reg4, Gnai3, Azgp1, Apom,
Fgb, Ptges3, Hbs1l, Lrrc59, Anapc5, Gstk1, Eif2b5, Anxa4, Trappc8, Trmt5, Nt5m, Rnf11, Snrpg, Ppp3ca, Ltv1, Lsm5, Thyn1, S100a1, Tmem126a, Golim4, Emc7, Lrpprc, Mrps28, Mrpl40, Park7,
Ppp2ca, Nr1h3, Sptbn1, Nars1, Surf1, Ddost, Dnpep, Smu1, Atp5po, Fen1, Gsr, Lamp1, P4ha1, Naa25, Ndrg2, Polr2b, Acaa2, Rdx, Cyb5r3, Sfr1, Fbxo28, Sdhb, Psmb1, Coa3, Cox4i1,
Serinc1, Hsd17b10, Lrrc40, Arcn1, Atp6v1d, Rpp14, Iyd, Tmem19, Sap30, Casp8ap2, Cct7, Nudt4, Coa5, Eef1g, Chchd2, Gc, Ccng1, Ccdc91, Ufsp2, Atp5mk, Ola1, Vdac3, Sec61g, Cmas, Tbca,
Pecr, Lrrc58, Timm44, Apoe, Ipmk, Fuca2, Gpr180, Pmpcb, Psma3, Mrps5, Psme2, Selenop, Ppip5k2, Taco1, Snx13, Rps18, Klhdc2, Ark2n, Chordc1, Msantd4, Cdc42, Eif2s1, Drg1, Pcbd2, Setd3,
Hnrnpm, Pef1, Aplp2, Txnl1, Morf4l2, Smc1a, Stk4, Phyh, Gstz1, Tomm7, Psme4, Ddx3x, Ankib1, Atp6v1e1, Erap1, Ech1, Ipo7, Cpb2, Ppp4r2, EIF2S3, Rnf115, Mapkapk2, Arl1, Lacc1, Ddx18,
Pet100, Usp5, Mrpl21, Exosc7, Acadm, U2af1, Smarca5, Cggbp1, Alg5, Timm29, Vhl, Exoc4, Senp6, Cul4b, Gsdmd, Gspt1, Ppp1r11, Rarres1, Mbl2, Sdf4, Ccdc186, Gabarapl2, Rack1, Mrpl43, Rad23b,
Msra, Atp6ap1, Slc30a4, Eapp, Clpb, Alcam, Asdurf, Aco1, Ddt, Ap2b1, Serpind1, Pnpo, Eif3l, Mthfd1, Nbr1, Rpl34, Hibch, Slc35b1, Ugdh, Heatr1, Dbi, Rrp8, Rexo2, Raf1, Cacybp,
Cdc50a, Glo1, Gfus, Fuca1, Pih1d1, Iars1, Bhmt2, Saraf, Jun, Kcmf1, Depdc7, Abhd17b, Gna13, Skic8, Gnpnat1, Atxn10, Pja1, Ippk, Sar1b, Dpy30, Cox5b, Rab8a, Adh4, Ddb1, Ankfy1,
Cops5, Lamtor4, Rab5if, Tmem62, Plbd1, Wapl, Rpsa, Bmi1, Krt8, Eif5a, Sec11a, Mip, Mindy3, Abraxas2, Mtmr2, Xpo1, Med8, Metap1, Nck1, Larp4b, F10, Copg1, Zc3h15, Atp5mg, Atg3,
Pdap1, Myl6, Capn7, Eif4a3, Eif2b1, Nifk, Pdlim5, Prdx1, Apoh, Blvra, Uqcrh, Gtpbp10, Rrp12, Acadsb, Prune1, Nr5a2, Got2, Prdx2, Skp1, Lrpap1, Psmd7, Slc39a11, Nfyb, Snx19, Rbp1,
Hnrnpf, Gcsh, Fam91a1, Actr3, Cbr1, Slc35a2, Btd, Rnf149, Opa1, Anxa6, Lgr4, Cab39, Csde1, Aars1, Slc30a1, Rap1a, Apmap, Atp2b1, Ybx1, Ddx24, Tox4, Degs1, Aaas, Cyb5b, Vps16,
Cox7c, Yme1l1, Rps24, Nit2, ADH1C, Mtmr3, Elp2, Ctsb, Copa, Osbpl1a, Xrcc6, Nxt2, Slc67a1, Aurkaip1, Atp5pf, Fndc4, Arl6, Psmb6, Canx, Pdcl3, Snrpb2, Clint1, Idh3b, Rgn, Nup54,
Trh, Slc33a1, Calm1, Ndufs4, Tm6sf2, Papss1, Maob, Mrpl1, Cers2, Nsun4, Psma1, Ndufa6, Eif4h, Kng1, Cstb, Rora, Psmd8, Eif3a, Hexa, Cox6c, Micos13, Dld, Cpsf3, Sdad1, Galnt1,
Mrpl46, Hint1, Gtf3c4, Drap1, Use1, Vps25, Btf3, Cul1, Pgam1, Smim7, Gdi2, Sgpp1, Polr2k, Myh3, Ebp, Apof, Nqo1, Dhx38, Rpl26, Tmem53, Fabp1, Ublcp1, Mmut, Cryz, Sec61a1,
Cgrrf1, Atp5if1, Ppp1r8, Ndufb8, Tmem59, Glrx3, Atox1, Atf4, Psmc2, Xpot, Aasdhppt, Kif21a, Adgra3, Nol8, Bpnt1, Ndufb1, Atp6v1a, Slc25a17, Sucla2, Mta2, Trappc10, Cfap97, Stk38l, Chd4, Pigk,
Mccc2, Emc6, Adh5, Dcaf11, Hnrnph2, Sra1, Cyp4v3, Nsun2, Ciao2a, Get3, Pdia6, Septin2, Mrps18c, Thumpd1, Prpf6, Ctsh, Rpl35a, Scpep1, Carnmt1, Agt, Kars1, Ddx21, Taldo1, Rps13, Hacl1,
Psmc3, Syf2, Ik, Tmt1b, Rfk, Mtfp1, Utp18, Ugt3a1, Rabep1, Slc35a1, Dbt, H3-3B, Tnpo1, Gstt1, Ccser2, Elovl1, Armc1, Snx6, Sqor, Kin, Parp3, Edem1, Hdac2, Polr2c, Emc2,
Ric8b, Cox7b, Jagn1, Larp4, Pon1, Nadk2, Med29, Psmb4, Ubl4a, Med6, Cbx1, Sptlc1, Prelid1, Psip1, Zfp622, Zdhhc6, Tbc1d8b, Gskip, Ndufa7, Zfp830, Tbk1, Dnaja3, Klb, Dhx40, Mrrf,
Mrpl39, Parp12, Prdx4, Ccdc25, Vmp1, Sdhc, Atp5f1b, Faf1, Pomp, Ccdc117, Vdac2, Vapa, Mrc1, Rars1, Asph, Flot1, Fcf1, Zbtb41, Sephs2, Gtf2f1, Sgpp2, Ndufs5, Tmem184c, Dnajc10, Elac2,
Ahsa1, Ube2f, Tmem128, Ears2, Flvcr1, Tsg101, Golph3, Cdk2ap1, Alyref, Pals2, Cap1, Tinagl1, Hax1, Itm2b, Dad1, Rabif, Timm22, Mapre1, Tmem258, Sec13, Acsl4, Rnf19a, Pex5, Gcdh, Ints13,
Ppp4r3a, Mrpl2, Calr, Baat, Srp14, Hsd17b4, Atg5, Krt18, Ddx20, Ddx42, Septin10, Atp6v1h, Polr2g, Rap1b, Sec23b, Zfx, Glyr1, Antkmt, Rpl10a, Arpc5, Tmem256, Tacc3, Trir, Mphosph8, Mrps22,
Rpl19, Cnot2, Thoc3, Agxt, Psmd13, Btg2, Tbcd, Ppp6c, Vps4b, Mrpl10, Aadac, Ghitm, Mrpl58, Sec22b, Atp6v0e, Ufd1, Dus1l, Pls3, Vti1b, Bag1, Rpe, Cfi, Cept1, Upf2, Cycs,
Cct4, Ltn1, Fam114a2, Ahsg, Tcp1, Ctsd, Mrps16, Mrpl34, Coq6, Dusp6, Rps21, Man1a, Blmh, Hspd1, Gfer, Lcat, Polr1b, Arhgap1, H3-3A, Eif3h, Cth, Eprs1, Cct5, Higd1a, Rab6a,
Ddx27, Chmp2b, Dhx29, Ppib, Psma2, Arf6, Rrp1, Mrps18b, Prps1, Tigd2, M6pr, Mcfd2, Smpd2, Atp5mc3, Gpt, Twf1, Eif3d, Lta4h, Clic4, Msh2, Dph3, Tmed4, Nolc1, Gfm1, Itih2,
Cyb5a, Memo1, Rbbp7, Mtf2, Enpp2, Spcs1, Eif3e, Slc46a1, Usp9x, Psme3, Nubp1, Chchd10, Acp1, Mtch2, Eef1d, Rnf128, Dync1li2, Carhsp1, Ube2z, Brox, Amfr, Rpl36a, Rpl36al, Aen, Dars1, Rpl13a,
Afm, Tbpl1, Snx3, Polr1d, Ngdn, Pno1, Cttn, Mdh1, Nop10, Cdc16, Ppp4r3b, Set, Dr1, Mrpl28, Tsr3, Parg, Slu7, Rpl3, Pwp1, Usp47, Capza1, Rarres2, Cops8, Kdm1a, Cfb,
Supt5, Bsdc1, Pdzk1, Map3k7, Thrap3, Nub1, Pbdc1, Hmgn1, Tcta, Fkbp9, Thnsl2, Tor1aip2, Tnpo3, Lcor, Psma5, Slc25a3, Naprt, Ppia, Naa38, Fxr1, Rpf2, Uqcc1, Txnrd2, Tuba1c, Setx,
Pafah1b1, Mrpl45, Tax1bp1, Rps6, Slc30a6, Taf10, Tceal8, Rrp15, Fastkd2, Coq5, Ly96, Stk16, Wdr74, Ctsa, Tmx1, Eif4e, Apoo, Ensa, Pex39, Zfr, Prkag1, Supv3l1, Mtap, Nsmce4a, Cwc15,
Eif6, Prorp, Hars1, Cps1, Mapkapk5, Vamp8, Ppm1g, Nt5e, Nme6, Odc1, Cc2d1b, Sec61b, F13b, Tcn2, Cfh, Otc, Cul2, Osbp, Dpp3, Gas2, Mrpl16, Hspa4, Plrg1, Xrcc5, Pmepa1,
Herc4, Atp5f1e, Ldha, Fyttd1, Ddx10, Nedd8, Mydgf, Gnl2, Usp7, Lonp1, Hnf4a, Rps27l, Mecr, Lias, Atraid, Plaa, Top1mt, Eif3i, Snrnp200, Bcap31, Ndufb11, Hadha, Brk1, Rnf139, Aamp,
Serpina10, Chd1l, Rps7, Lman1, Vtn, App, Tnks2, Commd6, Sil1, Ubr5, Atp6ap2, Gmps, Calm2, Prmt7, Pkn2, Spryd7, Taf2, Gars1, Apex1, Rps4x, Cltc, Ephx1, Ggh, Ddias, Xrn2,
Dcaf10, Fnta, Med21, Ssr1, Itih1, Pfdn1, Shoc2, Hars2, Ndufb9, Ufc1, Ints11, Litaf, Slc26a1, Dhx36, Tra2b, Mapk1, Nop2, Psmd2, Mrpl57, Tmed2, Hao1, Cnpy2, Odr4, Dcn, Atp6v1g1,
Mtdh, Atad1, Spryd4, Elof1, Lsm1, Cp, Zfp24, Crybg1, Akr1a1, Bphl, Tomm70a, Rapgef2, Hagh, Skic3, Ccdc47, Fkbp11, Aftph, Cab39l, Acad8, Rps8, Sub1, Tm9sf3, Ripk1, Rsl1d1, Utp20,
Rps19, Hspa14, Rpl17, Brd2, Ttr, Erp44, Smim15, Hexb, Lyplal1, Ndufv1, Arl5a, Tmem185b, Igbp1, Clta, Srprb, Stam, Ndufb6, Sec62, Sanbr, Pgk1, Apoc3, Emc3, Gpbp1l1, Ptcd3, Stt3b,
Ppp2cb, Galk2, Gabarap, Dbr1, Eloc, Slc25a12, Cul3, Rab5a, Virma, Gclc, Psap, Ercc3, Pdcl, Cacul1, Pdcd5, Mpc2, Kpnb1, Becn1, Sart1, Uqcrc1, Ndufb5, Serp1, Golga5, Ypel1, Atp5mf,
Rwdd1, Abhd11, Rer1, Tex2, Psmb2, Washc4, Ppp2r1a, Esco1, Ndufa12, Osgepl1, Eif2a, Nexmif, Gps1, Uqcrc2, Stag2, Tmem70, Etfa, Msr1, Bloc1s1, Ormdl2, Exoc3, Rps15a, Rps2, Ndufc2, Chd1,
Pnkp, Zbtb18, Kynu, Kpna2, Psma7, Ywhaq, Mrpl41, Pygl, Dus2, Mrpl27, Sf3b6, Tmx2, Snx5, Zkscan5, Chmp7, Mis12, Nucks1, Mrpl52, Yars2, Cnbp, Supt16, Qng1, Nono, Mlkl, Mrps23,
Slc71a2, Nmt1, Rps3, Ruvbl1, Bud31, Mtmr6, Pdia4, Arih2, Eea1, Sf3b3, Psma6, Hspa9, Cstf2, Tubb4b, Mrps31, Prkra, Tmem223, Lap3, Rpl39, Gosr2, Eid1, Abcf3, Ndufs2, Srpra, Mesd,
Urod, Spcs2, Cbfb, Rlim, Mfsd1, Malsu1, Nop56, Rpl30, Ubxn2a, Mrps7, Atp5pd, Msrb1, Gatb, Ppt1, Slc25a5, Macrod2, Apoc1, Abca5, Map2k1, Actr1a, Myo1b, Serpinf2, Klhl2, Bsg, Atp2c1,
Coq3, Rfc3, Ppa1, Snw1, Ndfip2, Parp1, Ubl5, Psmb7, Rpn1, Chmp2a, Uggt1, Eloa, Atf6, Fdx1, Csnk2a1, Fbxo45, Rpl24, Lactb, Esd, Mims1, Naxe, Bag5, Slc35f5, Rpl9, Edem3,
Tram1, Uqcc2, Hsp90aa1, Ate1, Rpl38, Umps, Mkks, Pum3, Ndufs3, Gorasp2, Bckdhb, Ipo9, Atp5f1a, Psme1, Tfam, Fam168b, Fga, Trim28, Itgb1, Mrpl32, Commd3, Pcbd1, Cebpz, Ruvbl2, Gclm,
Acox2, Lipt2, Abce1, Vps53, Il13ra1, Steap4, Wdr55, Stx12, Scp2, Rcan1, Pwp2, Sptan1, Strap, Hmgn5, Jund, Dnajc3, Rbm22, Ecsit, Rpl32, Dctpp1, Sqstm1, Rps20, Angptl3, Ctnna1, Jak2,
Mrpl49, Acsm1, Gss, Aldh8a1, Hebp1, Eif3m, Eml4, Rpl6, Vps28, Csnk1a1, Calu, Tpr, Hsp90b1, Tmem167, Prelid2, Lypla1, Tsn, Pdcd2, Tufm, Aldh1b1, Mrpl53, Atp1a1, Ift20, Rpl23, Mcm7,
Sugt1, Apoa2, Cops2, Tmem106c, Amt, Eef1a1, Itpa, Dtd2, Edem2, Rpl10, Srxn1, Pdha1, Api5, Nup153, Gjb2, Glud1, Atp5mj, Acap2, Smdt1, Ndufa10, Sult1a1, Kpna3, Xkr9, Ythdf2, Snx4,
Ints4, Ankle2

Down-regulated or lower (224):
2900026A02Rik, A1cf, Abcc6, Acad9, Acsf2, Adam12, Adgrv1, Adh7, Adra1d, Adrb3, Alms1, Alpk2, Ank, Ap1s3, Apcdd1, Apex2, Arhgef40, Arv1, Atn1, Atpsckmt, Atxn2, Atxn2l, Atxn7l1, Auts2, Bbs1,
Bcat2, Bcl9, Bmal2, Brca2, Bzw2, Cacfd1, Cbfa2t3, Ccdc157, Ccdc30, Ccdc63, Ccdc82, Cchcr1, Cdc14b, Celf2, Cfap251, Chrna1, CIST1, Cnot3, Cox14, Cpa6, Crtc2, Crybg2, Csmd3, Csnk1g1, Ctdnep1,
Ctif, D630045J12Rik, Dcdc2c, Ddx17, Diaph2, Dlg4, Dym, Epha4, Eps15l1, Esrra, Fam193b, Fbrs, Fgd4, Fgd6, Fign, Flrt1, Fn3k, Foxp2, Fus, Fyco1, Gabra2, Gjc3, Gpr17, Gria1, Grik5,
Grip2, Grk4, Haus1, Haus8, Hddc3, Hhat, Hnf1a, Hsd17b11, Hykk, Ido2, Ipo8, Iqsec2, Jakmip2, Kcnc3, Kdm6b, Krit1, Lars2, Ldlrad2, Leng8, Lix1, Lrrn3, Ltbp1, Luc7l2, Macc1, Mapre3,
Mbd5, Mbd6, Mcc, Mcoln1, Mical3, Mospd3, Mylk, Nav2, Ncam1, Nfe2l1, Nfic, Nfix, Nlrp6, Nopchap1, Notch3, Nr6a1, Nrbp2, Ntng2, Odad1, Or2h2, Or2w1, Or4p4, Or51b4, Or51s1, Or52d1,
Or6a2, Or6p1, Pak2, Pbx1, Pcbp2, Pclo, Pde4c, Pik3c2b, Pitpnm2, Pld5, Ppargc1b, Proser1, Proser3, Prrg3, Pwwp2a, Pwwp3a, Pyroxd2, R3hdm2, Rab11b, Ranbp3l, Rcor3, Rere, Rfx1, Rgr, Rimkla,
Rin3, Rmi2, Rnf152, Rsrp1, Rtp3, Samd4b, Scaf4, Scmh1, Scnn1a, Senp7, Setd1b, Sap130, Shank3, Sipa1l3, Sirt5, Slc12a7, Slc13a1, Slc16a4, Slc25a23, Slc25a42, Slc34a1, Slc38a6, Sned1, Sorbs1, Spats1,
Srcap, Ssh1, Ssh2, St8sia3, Styk1, Synpo2, Tacc2, Taok2, Tcp11l1, Tead3, Tenm1, Tepsin, Thsd4, Tle2, Tmem184b, Tmem202, Tmem217b, Tmem245, Tmem38b, Tmigd1, Tns2, Trak1, Trim65, Trpc4, Trpm4,
Ubald1, Ubash3a, Ubqln2, Vamp1, Vwa8, Vwce, Wipf3, Wwox, Xcr1, Yeats2, Zbtb45, Zbtb8os, Zdhhc9, Zfhx3, Zfp36l2, Zfp467, Zfp488, Zfp628, Zfp697, Zfp865, Zmat1, Zmiz1, ZNF395, Zyx

Study: GSE62843, GSE64370
